clioquinol-5623
Homo sapiens, Harmonizome dataset CMAP Signatures of Differentially Expressed Genes for Small Molecules

Set type: small molecule perturbation
Association: gene-small molecule associations by differential expression of gene following small molecule perturbation
Measurement: gene expression by microarray

Increased expression (99):
- NOVA2 (NOVA alternative splicing regulator 2)
- ZNF419 (zinc finger protein 419)
- CRMP1 (collapsin response mediator protein 1)
- BGN (biglycan)
- PLCL2 (phospholipase C like 2)
- CCNP (cyclin P)
- APOBEC2 (apolipoprotein B mRNA editing enzyme catalytic subunit 2)
- CCR7 (C-C motif chemokine receptor 7)
- SP100 (SP100 nuclear body protein)
- CLTC (clathrin heavy chain)
- CTSE (cathepsin E)
- NTM (neurotrimin)
- BTG2 (BTG anti-proliferation factor 2)
- ARNT (aryl hydrocarbon receptor nuclear translocator)
- DRD2 (dopamine receptor D2)
- DDIT3 (DNA damage inducible transcript 3)
- PLD1 (phospholipase D1)
- MT1F (metallothionein 1F)
- PPARD (peroxisome proliferator activated receptor delta)
- CHI3L1 (chitinase 3 like 1)
- FOXN3 (forkhead box N3)
- CD4 (CD4 molecule)
- GABBR1 (gamma-aminobutyric acid type B receptor subunit 1)
- EDNRA (endothelin receptor type A)
- MT1H (metallothionein 1H)
- IL2RG (interleukin 2 receptor subunit gamma)
- COL16A1 (collagen type XVI alpha 1 chain)
- TOM1 (target of myb1 membrane trafficking protein)
- NPY6RP (neuropeptide Y receptor Y6, pseudogene)
- MT2A (metallothionein 2A)
- CNTN1 (contactin 1)
- RRN3P1 (RRN3 pseudogene 1)
- TAC3 (tachykinin precursor 3)
- DDX3Y (DEAD-box helicase 3 Y-linked)
- ZNF639 (zinc finger protein 639)
- LOC729164
- IGFBP5 (insulin like growth factor binding protein 5)
- FBLN1 (fibulin 1)
- BRF1 (BRF1 general transcription factor IIIB subunit)
- CYP1B1 (cytochrome P450 family 1 subfamily B member 1)
- C11orf16 (chromosome 11 open reading frame 16)
- NUPR1 (nuclear protein 1, transcriptional regulator)
- PPP1R15A (protein phosphatase 1 regulatory subunit 15A)
- FRMD4B (FERM domain containing 4B)
- CYP1A1 (cytochrome P450 family 1 subfamily A member 1)
- ANK1 (ankyrin 1)
- HMOX1 (heme oxygenase 1)
- CNTNAP1 (contactin associated protein 1)
- ATF3 (activating transcription factor 3)
- H4C8 (H4 clustered histone 8)
- NKX2-5 (NK2 homeobox 5)
- MT1G (metallothionein 1G)
- LINC00312 (long independently transcribed non-coding RNA 312)
- OASL (2'-5'-oligoadenylate synthetase like)
- IFFO1 (intermediate filament family orphan 1)
- NEK9 (NIMA related kinase 9)
- AKR1C1 (aldo-keto reductase family 1 member C1)
- MT1HL1 (metallothionein 1H like 1)
- BIRC3 (baculoviral IAP repeat containing 3)
- MT1X (metallothionein 1X)
- SLC11A1 (solute carrier family 11 member 1)
- FGF13 (fibroblast growth factor 13)
- NEDD4L (NEDD4 like E3 ubiquitin protein ligase)
- SLC7A11 (solute carrier family 7 member 11)
- PHLDA1 (pleckstrin homology like domain family A member 1)
- AMPD3 (adenosine monophosphate deaminase 3)
- DLX2 (distal-less homeobox 2)
- KIF21B (kinesin family member 21B)
- CLCN7 (Cl-/H+ antiporter 7)
- FOSB (FosB proto-oncogene, AP-1 transcription factor subunit)
- CHAC1 (ChaC glutathione specific gamma-glutamylcyclotransferase 1)
- SPTBN1 (spectrin beta, non-erythrocytic 1)
- PLXNB1 (plexin B1)
- WSCD1 (WSC domain sialate O sulfotransferase 1)
- LIF (LIF interleukin 6 family cytokine)
- RORC (RAR related orphan receptor C)
- TBC1D22B (TBC1 domain family member 22B)
- CARD14 (caspase recruitment domain family member 14)
- MAFF (MAF bZIP transcription factor F)
- DDIT4 (DNA damage inducible transcript 4)
- ASIC3 (acid sensing ion channel subunit 3)
- MT1E (metallothionein 1E)
- DCTN1 (dynactin subunit 1)
- KERA (keratocan)
- ATP10A (ATPase phospholipid transporting 10A (putative))
- CHST5 (carbohydrate sulfotransferase 5)
- FOS (Fos proto-oncogene, AP-1 transcription factor subunit)
- FABP6 (fatty acid binding protein 6)
- RND1 (Rho family GTPase 1)
- MTMR8 (myotubularin related protein 8)
- EVA1B (eva-1 homolog B)
- TNFAIP3 (TNF alpha induced protein 3)
- CYP27A1 (cytochrome P450 family 27 subfamily A member 1)
- EGR1 (early growth response 1)
- SLC43A3 (solute carrier family 43 member 3)
- GGT1 (gamma-glutamyltransferase 1)
- GEM (GTP binding protein overexpressed in skeletal muscle)
- INHBE (inhibin subunit beta E)
- FEZ1 (fasciculation and elongation protein zeta 1)

Decreased expression (99):
- A1CF (APOBEC1 complementation factor)
- ABLIM3 (actin binding LIM protein family member 3)
- ACSL4 (acyl-CoA synthetase long chain family member 4)
- ALPK1 (alpha kinase 1)
- ALS2CL (ALS2 C-terminal like)
- AMT (aminomethyltransferase)
- BHLHE41 (basic helix-loop-helix family member e41)
- BMP4 (bone morphogenetic protein 4)
- BTF3P11 (basic transcription factor 3 pseudogene 11)
- CCDC134 (coiled-coil domain containing 134)
- CD82 (CD82 molecule)
- CDKN2C (cyclin dependent kinase inhibitor 2C)
- CES3 (carboxylesterase 3)
- CLBA1 (clathrin binding box of aftiphilin containing 1)
- CLEC4E (C-type lectin domain family 4 member E)
- CORT (cortistatin)
- CRIP1 (cysteine rich protein 1)
- CRY2 (cryptochrome circadian regulator 2)
- CYP26A1 (cytochrome P450 family 26 subfamily A member 1)
- DGKE (diacylglycerol kinase epsilon)
- DNAJC28 (DnaJ heat shock protein family (Hsp40) member C28)
- DSPP (dentin sialophosphoprotein)
- EFNA3 (ephrin A3)
- ELOVL4 (ELOVL fatty acid elongase 4)
- ENTPD7 (ectonucleoside triphosphate diphosphohydrolase 7)
- ERN2 (endoplasmic reticulum to nucleus signaling 2)
- EVPL (envoplakin)
- F3 (coagulation factor III, tissue factor)
- FBXO5 (F-box protein 5)
- FFAR2 (free fatty acid receptor 2)
- FRK (fyn related Src family tyrosine kinase)
- FRS2 (fibroblast growth factor receptor substrate 2)
- GALK1 (galactokinase 1)
- GARRE1 (granule associated Rac and RHOG effector 1)
- GFI1 (growth factor independent 1 transcriptional repressor)
- GRB7 (growth factor receptor bound protein 7)
- GRPR (gastrin releasing peptide receptor)
- HDAC11 (histone deacetylase 11)
- IL12RB1 (interleukin 12 receptor subunit beta 1)
- IRAK4 (interleukin 1 receptor associated kinase 4)
- KIAA0319L (KIAA0319 like)
- KLF2 (KLF transcription factor 2)
- LINC00597 (long independently transcribed non-coding RNA 597)
- LYPD1 (LY6/PLAUR domain containing 1)
- MAP3K1 (mitogen-activated protein kinase kinase kinase 1)
- METTL2B (methyltransferase 2B, tRNA N3-cytidine)
- MICAL3 (microtubule associated monooxygenase, calponin and LIM domain containing 3)
- MLYCD (malonyl-CoA decarboxylase)
- MORC3 (MORC family CW-type zinc finger 3)
- MRPL41 (mitochondrial ribosomal protein L41)
- MTHFD2L (methylenetetrahydrofolate dehydrogenase (NADP+ dependent) 2 like)
- MXD3 (MAX dimerization protein 3)
- NECTIN3 (nectin cell adhesion molecule 3)
- NME5 (NME/NM23 family member 5)
- NPY5R (neuropeptide Y receptor Y5)
- NUP62CL (nucleoporin 62 C-terminal like)
- PACS1 (phosphofurin acidic cluster sorting protein 1)
- PC (pyruvate carboxylase)
- PCSK1N (proprotein convertase subtilisin/kexin type 1 inhibitor)
- PDE6B (phosphodiesterase 6B)
- PDE6C (phosphodiesterase 6C)
- PDK1 (pyruvate dehydrogenase kinase 1)
- PLCB3 (phospholipase C beta 3)
- PLEKHM2 (pleckstrin homology and RUN domain containing M2)
- PMCH (pro-melanin concentrating hormone)
- PODXL2 (podocalyxin like 2)
- POM121L2 (POM121 transmembrane nucleoporin like 2)
- PYCR3 (pyrroline-5-carboxylate reductase 3)
- QTRT1 (queuine tRNA-ribosyltransferase catalytic subunit 1)
- RAB3D (RAB3D, member RAS oncogene family)
- RFXAP (regulatory factor X associated protein)
- RGS2 (regulator of G protein signaling 2)
- RP2 (RP2 activator of ARL3 GTPase)
- SCN1B (sodium voltage-gated channel beta subunit 1)
- SERPINA5 (serpin family A member 5)
- SGCE (sarcoglycan epsilon)
- SLC2A8 (solute carrier family 2 member 8)
- SLC47A1 (solute carrier family 47 member 1)
- STARD5 (StAR related lipid transfer domain containing 5)
- TCHH (trichohyalin)
- TEP1 (telomerase associated protein 1)
- TGFBR1 (transforming growth factor beta receptor 1)
- TMEM254 (transmembrane protein 254)
- TRIM36 (tripartite motif containing 36)
- TRPC5 (transient receptor potential cation channel subfamily C member 5)
- TTLL1 (TTL family tubulin polyglutamylase complex subunit L1)
- TUBA3C (tubulin alpha 3c)
- TWSG1 (twisted gastrulation BMP signaling modulator 1)
- UBTD1 (ubiquitin domain containing 1)
- UNC119 (unc-119 lipid binding chaperone)
- VAX2 (ventral anterior homeobox 2)
- XAB2 (XPA binding protein 2)
- ZBTB22 (zinc finger and BTB domain containing 22)
- ZKSCAN3 (zinc finger with KRAB and SCAN domains 3)
- ZNF141 (zinc finger protein 141)
- ZNF204P (zinc finger protein 204, pseudogene)
- ZNF350 (zinc finger protein 350)
- ZNF551 (zinc finger protein 551)
- ZNF804A (zinc finger protein 804A)
